Tipifarnib
Homo sapiens, Enrichr library Proteomics Drug Atlas 2023

Set type: proteins whose abundance changes after treatment with a compound
Resource: https://www.nature.com/articles/s41587-022-01539-0

Up-regulated or higher (143):
ABAT, ABHD2, ADIPOR1, ADIRF, ADPRHL1, ALAS1, ANXA6, ARL4A, ATF6B, AZGP1, B3GNT3, BORCS5, C1QTNF3, CA8, CALB2, CALU, CASP9, CCDC158, CD55, CDH1, CDKN1A, CDS1, CENPE, COL14A1, CRYM,
CYP24A1, DHRS1, DHRS2, DNAJC6, DPP4, DPY30, DYNLT3, ELOVL6, ENPP1, ENPP5, ERO1B, ESRP1, F2, F5, FGFBP1, FHIT, FN1, GALNT3, GDF15, GJC1, GON7, H1-0, HBA1, HBB, HID1,
HINT2, HRAS, HSPG2, IFIH1, IMMT, ISG15, JAK2, KCNK1, KDELR2, KLC1, KLC3, KMT5C, L1CAM, LAMC2, LGALS1, LMCD1, LOXL2, MAP2, MFAP3L, MLLT3, MRAS, MSRB2, MT1E, MT1F, MT1X,
MYH15, MYO1G, NEBL, NEU1, NIBAN1, NUCB2, OASL, OPTN, PAFAH2, PAH, PCBD1, PCBD2, PDCD4, PDE2A, PDLIM3, PDZD11, PGPEP1, PHYH, PIP, PLCB4, PLEKHA7, PLPP3, POLR2M, PRELID3B, PRG4,
PRSS12, PRX, PTP4A1, RAP1B, RCAN1, RPS6KA5, RREB1, SGK3, SHFL, SIRT2, SLC44A2, SLC45A1, SLFN5, SMARCA2, SNCA, SORBS1, SPDL1, SQOR, STAT2, SYTL1, TACSTD2, TIMP3, TMEM64, TMEM68, TMOD2,
TMSB10, TMUB1, TNFRSF10D, TP53, TPPP, TRHDE, TRIM2, TSPAN33, UBE2Q2, ULBP1, VTN, VWA5B2, YIPF1, YPEL5, ZBTB5, ZC3HAV1, ZFHX3, ZNF623

Down-regulated or lower (142):
ABHD17C, AK6, ALDH3B1, ALG13, ANGEL1, ANKRD40, ANTKMT, AURKB, AXIN2, BAIAP2, BLM, BLOC1S5, BTBD10, CC2D2A, CCDC57, CCNA2, CCNB1, CD320, CD81, CDC123, CDC20, CDC6, CENPM, CHST3, CLSPN,
COA5, COX10, COX7A2, DBF4, DDX60L, DESI2, DNA2, DONSON, DTL, ENDOG, ENTPD7, ESPL1, ETS2, F3, FADS1, FAM177A1, FANCA, FLCN, FOXM1, FRMPD3, GPC1, GRAMD1A, GTSE1, H3C1, HEMK2,
HMGCR, HS6ST2, HSPBAP1, ICOSLG, IFI30, IL27RA, ITGAM, KIAA1586, KIF18B, KIF20B, KIF22, KIF2C, KLHL21, KLHL23, KLHL26, KMT2B, KPTN, LMOD1, LRRC58, M1AP, MAGEA2, MARCHF7, MCM9, MRFAP1, MRPL34,
MTFR2, MTG2, MTRR, MYO15A, MYPOP, N4BP2L2, NDUFA3, NOLC1, NPHP3, NR1D2, NRP1, NSUN3, ODC1, OSCP1, PALM, PALM3, PARPBP, PASK, PCLAF, PDE4B, PLK1, PMS1, PPP1R15B, PPRC1, PROCR,
PSMG4, PSRC1, RAB28, RAD54B, REX1BD, RFNG, RFWD3, RHOBTB3, RHOD, RNF181, RRM2, RUNDC1, RWDD1, SDC1, SETMAR, SH2B3, SIVA1, SKP2, SLC6A6, TEN1, TFAP2E, TFDP1, TIMM9, TIMP1, TOMM22,
TOR3A, TRAF5, TRAIP, TRIM11, TTF2, TYMS, TYRO3, UBE2C, UBE2S, WRAP73, XRCC3, YY1AP1, ZBTB1, ZNF296, ZNF428, ZNF600, ZNF746
